Organism: Rattus norvegicus
Source: Enrichr library TG GATES 2020
Set type: genes differentially expressed in rat or human cells and tissues after a compound
Resource: https://toxico.nibiohn.go.jp/english/

Genes (84):
Acaca, Acacb, Acly, Acox2, Acsl3, Akap12, Alas1, Apob, Btbd10, Cacnb2, Ccnl2, Cds1, Cmc1, Creg1, Csad, Cspp1, Cyp1a1, Cyp1a2, Dcaf15, Dicer1, Dtx4, Dut, Eif4ebp3, Eml2, Ezr,
Fam111a, Frzb, Gad1, Ggact, GM20498, Gprasp3, Hes6, Hnrnpa2b1, Hps6, Hspa12b, Hycc2, Il1r1, Inhba, Krtap1-5, LOC102546992, LOC102555400, LOC257642, Lyz2, Maff, METTL7A1, Myc, Myorg, Nav2, Nf1, Nfat5,
Pabpn1, Pggt1b, Pilra, Plxna2, Pnisr, Pnpla3, Ppp1r3b, Ptprk, Rab27a, Rbm39, Rell1, Rfc4, Rnf6, Scnn1a, Sh3yl1, Slc16a1, Slc22a13, Snx8, Ssx2ip, Stac3, Stambpl1, Sv2b, Tmem263, Tra2a, Tsc22d1,
Tsku, Ttc8, Xcl1, Yeats4, Zdhhc23, Zfhx3, Zfp207, Zfp386, Zfp770

Gene set: 6hr hexachlorobenzene
